CPC009 HEPG2 6H-BRD-K51443908-10.0
Homo sapiens, Enrichr library LINCS L1000 Chem Pert

Set type: genes differentially expressed after treatment with a drug or compound
Resource: https://clue.io/

Up-regulated or higher (90):
APBA1, PPP1CC, PRCP, TM4SF1, IL12A, SMAD3, CAPG, AQP1, BCLAF1, TBC1D9, CACNG5, ANXA2P2, CDV3, WFDC8, MSRA, CCR9, ARHGAP35, LAP3, AFF1, TBP, ATP2B1, ALDH3A1, CYLD, DGCR11, AKR1B1,
HOXB8, HNF4G, RRAGA, ADAMTS7, PGR, GTF2E2, CHD8, GABRB3, GLP2R, ABCA5, PPP1CA, CEP72, JPT2, HOMER2, HNRNPAB, ITM2B, ARHGAP19, ARHGAP22, TBC1D1, UTP14A, ECD, CCDC59, ABCD3, KLHL9, PPIA,
C11orf71, FAIM, HDAC6, ARL6IP1, NFIL3, SMYD3, ENDOU, ARHGAP33, EN1, CDC40, CARMIL1, TANC2, CREB1, KIF18B, WSB1, NABP1, BAHCC1, VAPB, DCAF11, ATP2B3, ALOX5AP, FBXL12, CALU, ITCH, SLC5A6,
XPNPEP2, NPAS1, ERG, CACNG4, ATP13A3, GLO1, NUP214, GRM5, TCERG1, HDC, ABCA1, PPFIBP2, SMNDC1, REEP5, CEP76

Down-regulated or lower (39):
- ADD3 (adducin 3)
- ADH1B (alcohol dehydrogenase 1B (class I), beta polypeptide)
- ARTN (artemin)
- ATP2B2 (ATPase plasma membrane Ca2+ transporting 2)
- CASP10 (caspase 10)
- CCND3 (cyclin D3)
- CDK6 (cyclin dependent kinase 6)
- CDK7 (cyclin dependent kinase 7)
- CENPC (centromere protein C)
- CIB2 (calcium and integrin binding family member 2)
- CMPK1 (cytidine/uridine monophosphate kinase 1)
- COL8A1 (collagen type VIII alpha 1 chain)
- COX7A2 (cytochrome c oxidase subunit 7A2)
- CPNE3 (copine 3)
- CPOX (coproporphyrinogen oxidase)
- CTSD (cathepsin D)
- DDR1 (discoidin domain receptor tyrosine kinase 1)
- DDX60 (DExD/H-box helicase 60)
- DHRS2 (dehydrogenase/reductase 2)
- DR1 (down-regulator of transcription 1)
- EML3 (EMAP like 3)
- FOXO4 (forkhead box O4)
- GML (glycosylphosphatidylinositol anchored molecule like)
- HFE (homeostatic iron regulator)
- HHEX (hematopoietically expressed homeobox)
- HOXD10 (homeobox D10)
- HROB (homologous recombination factor with OB-fold)
- HSPH1 (heat shock protein family H (Hsp110) member 1)
- IDH2 (isocitrate dehydrogenase (NADP(+)) 2)
- IGL (immunoglobulin lambda locus)
- LMF2 (lipase maturation factor 2)
- LMX1B (LIM homeobox transcription factor 1 beta)
- MELK (maternal embryonic leucine zipper kinase)
- NRG1 (neuregulin 1)
- PLP1 (proteolipid protein 1)
- PRSS23 (serine protease 23)
- SIKE1 (suppressor of IKBKE 1)
- SLC22A1 (solute carrier family 22 member 1)
- SPINK2 (serine peptidase inhibitor Kazal type 2)
